# CRCGN015_HEPG2_48H:D18

Organism: Homo sapiens
Source: Harmonizome dataset Carcinogenome Chemical Perturbation Carcinogenicity Signatures
Set type: small molecule perturbation
Association: gene-small molecule perturbation associations by differential expression of gene following small molecule perturbation
Measurement: gene expression by L1000 assay

n-butyl chloride 11.44 um perturbation at 48 h in HEPG2 (Carcinogenome)

Increased expression (2):
LRPAP1, ILK

Decreased expression (3):
- IARS2 (isoleucyl-tRNA synthetase 2, mitochondrial)
- TM9SF3 (transmembrane 9 superfamily member 3)
- CXADR (CXADR cell adhesion molecule)
